Triflupromazine
Homo sapiens, Enrichr library LINCS L1000 Chem Pert Consensus Sigs

Set type: genes differentially expressed after treatment with a drug or compound
Resource: https://maayanlab.cloud/sigcom-lincs/#/Download

Up-regulated or higher (246):
SERPINA1, CHRDL1, ID4, BCAS3, CCN5, KRT7, FGF13, LY96, SCN3A, COG7, TPSAB1, AKT3, CAPG, NAMPT, LDLR, ERG28, PDLIM3, PHLDA2, TSPYL5, IKZF1, ADH1B, BEX4, GABRP, PALLD, SLCO4A1,
MSMO1, SERPINF1, PEG10, DHRS2, TPD52L1, P2RY13, PPP2R5C, MLPH, CYP1B1, CCNB1IP1, GRN, EPS8L2, MOXD1, SREBF1, LYN, CRIP2, CLIC3, HMGCR, RNF130, RUFY3, SPOCK1, TENT5A, KRT18, HSD17B6, CDC25B,
CEMIP, AKR1C3, IDH1, DHCR24, UGDH, CTSD, CSTA, APOA1, FCGR2A, LMOD1, LSS, FGR, CRISP3, CASP10, UCHL1, SCD, FGG, DPYSL3, AMDHD2, LGALS3BP, ELF3, ALCAM, TACSTD2, CST3, RIPK4,
PFKL, FLNA, FBP1, POLR2I, PLCB1, DPM3, TPSB2, KCNN4, HSD17B7, ARMCX1, MLF1, ESRP1, PCP4, PYGB, FCER1G, G6PD, KIF14, AMIGO2, PPL, LMO3, PGD, EPS8, VAV3, DDIT4, LPIN1,
FDFT1, GNG4, FADS2, ITGBL1, SGCE, GLS, ACTN1, PLXNC1, SRPX, ST18, ACYP2, DAP, PARP4, DKK1, PRSS8, CXADR, DNAJC12, TIMP1, PNMA2, KRT81, FADS1, MMP7, MED13, TIMP3, EMP1,
IDI1, SORT1, FDPS, IFI44L, SYT1, S100A8, SLC67A1, GLUL, APOC1, SVIL, PKN1, CLDN4, SFTPC, SC5D, CXCL10, NEBL, ACSL3, FZD6, SLC5A6, KRT19, STXBP2, MICAL2, FABP7, ABAT, KDM3A,
RASA4, MNDA, FAP, NMU, TNIK, DACH1, CNPY3, C1QA, INPP4B, FUT9, SREBF2, OPN3, PER3, CLEC7A, HOOK2, CXCL9, TMEM158, TUBA1A, SFTPB, BCL6, RNH1, SQLE, NQO1, FHL1, QPCT,
NSDHL, GPNMB, MYH11, THBS2, DSP, CLGN, LGR5, ITGB4, PDP1, INSM1, WEE1, IL13RA2, HMG20B, HMGCS1, ALOX5, ANXA3, COL9A2, AKR1C2, MCUB, CEACAM6, FASN, EGR2, GNG11, CCN3, MS4A6A,
WBP2, KCNS3, EPCAM, KRT15, MAMLD1, PDGFRL, ADGRG1, SFTPA2, PERP, TM7SF2, PAM, CPE, CPVL, RUBCNL, DHCR7, EMP2, CBS, CYP51A1, C1QB, OXTR, CCNB2, HPN, RGS17, SPARC, INHBA,
DLK1, CCR1, APOD, STK26, SEMA4D, EFR3A, CD55, INSIG1, HACD1, GEM, AZGP1, PMP22, KYNU, CLDN3, SCUBE2, CES1, GNAS, RNF43, SPTSSA, USP18, NKX2-1

Down-regulated or lower (249):
ESM1 MT1H XPO7 SSBP1 THYN1 WSB1 P2RX5 GRAMD1C MAB21L2 ATG3 FKBP11 FBXO2 ANKMY2 ITM2C ARG2 PCLAF TENT5C TYMS CRIP1 SLC44A4 BCAR3 SERPINB4 HSD11B2 FOXF1 IGF1R
LPAR1 THY1 KRT6A HBD HOXB6 ZWINT LIMA1 GRWD1 ANGPT2 COL3A1 TBX3 SNCAIP FUT2 EXOSC4 ACAA2 CFH STT3A MT1HL1 MFAP3L CCT2 EPHA3 VNN1 S100A2 COL9A3 MT1E
ABLIM1 MCL1 RBM22 EAF2 CASP7 SLC25A17 TIPIN NAT1 MT1F TXNL1 RWDD3 SLC6A8 ZC3HAV1 DYNLL1 GSTK1 CD248 PEG3 CLDN10 ZNF586 AHCYL2 DDX3Y OSBPL1A EVA1B CXCL1 MSANTD2
CLCA4 MT1G ALDH1A1 RGS5 ATP1A2 POP5 SAMM50 MCAM EPB41L1 KLF6 SLC4A4 ID1 PCK1 ATP5MC3 AKR7A2 SUCLG2 PRPF4 MSX1 EDN3 ADIRF PRDX2 HIBCH TMEM106C BPGM NDN
KDM5D IMPDH2 GJA1 RAB11FIP1 DEFB1 PLSCR3 HBEGF CYTL1 PPP2R1B LGALS4 FERMT1 CYP26B1 EIF5A SYNPO SERPINB9 RPS4Y1 TXN MRPL20 ABCA8 RAPGEF2 CADM1 SORBS3 EIF1AY PCNA SLC4A1
TOB1 KBTBD11 HOXC10 PBLD ARPC5L HOXC6 ABCG2 PGAM1 UCK2 DHDDS PLK2 TCN1 RARRES2 OXA1L NUP93 TPI1 MRPS2 PON2 CA12 CXCL5 SNRPD1 SLC2A3 CARMIL1 CCDC68 HIGD1A
FASTKD5 LSM5 CCND2 FANCG FABP5 DLX2 NOP56 NPTX2 RPS26 DNAJA1 CDC20 RRM2 CARD10 EFEMP2 PTHLH FECH CA2 MEF2C STK10 CXCL14 COL5A2 STK32B NUSAP1 MT1X BANK1
EGLN3 PDZD2 MRPS16 CALML4 BMP2 ARHGAP32 RND3 CCDC198 HBB RBP1 PWP1 PPBP MMP9 GPX1 CHL1 ITPRID2 DEFB4A MMP10 APOL2 PTGER3 HAT1 PLCE1 NR4A2 FGFR1 PRR5
HELLS VPS28 ADA RGL1 HSDL2 OLFM1 KRT23 SMARCD3 MYRIP CNOT4 MT1M WIF1 NOLC1 ARL3 CXCL8 KLK6 NPM1 UGT2A3 HSPA8 TNFRSF10B CXCL2 CDKN2A IDE GOLM1 DIMT1
HAL RTCA CLEC11A ING2 PI3 RGCC SIK1 HSPA4L ADM RBM34 SERPINB3 PTEN CHEK2 TSPAN3 ID3 RCBTB2 KLHL21 CCDC86 EEF1D NUDT4 CXCL6 CCT6A SPA17 TAGLN
